# valproic acid-6974

Organism: Homo sapiens
Source: Harmonizome dataset CMAP Signatures of Differentially Expressed Genes for Small Molecules
Set type: small molecule perturbation
Association: gene-small molecule associations by differential expression of gene following small molecule perturbation
Measurement: gene expression by microarray

Increased expression (97):
A1CF ABHD17B ACSL4 ACTR8 ADGRE5 ALDH1L1 ANKRD12 B3GNT4 C1QTNF1 CACFD1 CAMK2G CCNO CD47 CDC42EP1 CENPO CLMN CUL9 CYLD CYP2C9 CYTH1 DESI2 DNAJC4 EIF5 FCHO1 FGFR2
GAMT GFI1 GLS GRK5 GRSF1 H1-4 H2AX H3C1 HLCS HSDL2 IL4R JRK KIF13B KIF5C KLHL27 KRT17 LILRB3 LIMK2 LMAN1 LMF1 MAFK MALT1 MANBA MAPT MAST3
MID1 MTMR2 MVP NEBL NKAIN1 NME5 NPFFR1 OBSCN OSMR PADI1 PAX5 PBXIP1 PCDHB3 PDE3B PNPLA6 POLL PTPN14 QTMAN RAB33A RAB3B RNF39 ROBO1 RRAGB RRBP1 SIKE1
SKIL SLC1A4 SSX2IP STK11 STX1A TACC1 TADA3 TAT TBC1D22A TBC1D8 TLE4 TPM1 TRAPPC10 VAMP1 VAMP2 WNT16 YLPM1 ZMYM6 ZNF16 ZNF345 ZNF419 ZNF589

Decreased expression (100):
- ACYP2 (acylphosphatase 2)
- ANKZF1 (ankyrin repeat and zinc finger peptidyl tRNA hydrolase 1)
- ARHGAP11A (Rho GTPase activating protein 11A)
- ARMC6 (armadillo repeat containing 6)
- ATG14 (autophagy related 14)
- ATG2A (autophagy related 2A)
- AXIN1 (axin 1)
- BAK1 (BCL2 antagonist/killer 1)
- BAP1 (BRCA1 associated deubiquitinase 1)
- BBC3 (BCL2 binding component 3)
- BCL2L2 (BCL2 like 2)
- BICRA (BRD4 interacting chromatin remodeling complex associated protein)
- BRAF (B-Raf proto-oncogene, serine/threonine kinase)
- C1orf56 (chromosome 1 open reading frame 56)
- CA11 (carbonic anhydrase 11 (inactive))
- CAPG (capping actin protein, gelsolin like)
- CAPN15 (calpain 15)
- CBX4 (chromobox 4)
- CCDC15 (coiled-coil domain containing 15)
- CHMP7 (charged multivesicular body protein 7)
- CLEC16A (C-type lectin domain containing 16A)
- CLN6 (CLN6 transmembrane ER protein)
- CYP20A1 (cytochrome P450 family 20 subfamily A member 1)
- DDX43 (DEAD-box helicase 43)
- DECR2 (2,4-dienoyl-CoA reductase 2)
- DGCR11 (DiGeorge syndrome critical region gene 11)
- DNAJC13 (DnaJ heat shock protein family (Hsp40) member C13)
- DVL1 (dishevelled segment polarity protein 1)
- EGLN1 (egl-9 family hypoxia inducible factor 1)
- ENTPD5 (ectonucleoside triphosphate diphosphohydrolase 5)
- ESYT1 (extended synaptotagmin 1)
- FAM86B1 (family with sequence similarity 86 member B1 (gene/pseudogene))
- FOSL1 (FOS like 1, AP-1 transcription factor subunit)
- GFOD1 (Gfo/Idh/MocA-like oxidoreductase domain containing 1)
- GPATCH3 (G-patch domain containing 3)
- GTF2A1 (general transcription factor IIA subunit 1)
- GTF3C5 (general transcription factor IIIC subunit 5)
- GTPBP2 (GTP binding protein 2)
- IMPACT (impact RWD domain protein)
- ITGA5 (integrin subunit alpha 5)
- ITPRID2 (ITPR interacting domain containing 2)
- KDM5C (lysine demethylase 5C)
- KLF3 (KLF transcription factor 3)
- KRABD4 (KRAB domain containing 4)
- LAMA3 (laminin subunit alpha 3)
- LGALS3BP (galectin 3 binding protein)
- LY6D (lymphocyte antigen 6 family member D)
- LYPD1 (LY6/PLAUR domain containing 1)
- MATK (megakaryocyte-associated tyrosine kinase)
- MBTD1 (mbt domain containing 1)
- MFSD11 (major facilitator superfamily domain containing 11)
- MICALL2 (MICAL like 2)
- MINDY3 (MINDY lysine 48 deubiquitinase 3)
- MMACHC (metabolism of cobalamin associated C)
- MMP9 (matrix metallopeptidase 9)
- MORC3 (MORC family CW-type zinc finger 3)
- MYL5 (myosin light chain 5)
- NDE1 (nudE neurodevelopment protein 1)
- NDRG1 (N-myc downstream regulated 1)
- NDUFAF7 (NADH:ubiquinone oxidoreductase complex assembly factor 7)
- NFE2L3 (NFE2 like bZIP transcription factor 3)
- PACS1 (phosphofurin acidic cluster sorting protein 1)
- PADI2 (peptidyl arginine deiminase 2)
- PGP (phosphoglycolate phosphatase)
- PIGL (phosphatidylinositol glycan anchor biosynthesis class L)
- PKD2 (polycystin 2, transient receptor potential cation channel)
- PPP4R3B (protein phosphatase 4 regulatory subunit 3B)
- PRKRIP1 (PRKR interacting protein 1)
- PSKH1 (protein serine kinase H1)
- RFNG (RFNG O-fucosylpeptide 3-beta-N-acetylglucosaminyltransferase)
- RNF123 (ring finger protein 123)
- SCAMP4 (secretory carrier membrane protein 4)
- SCML2 (Scm polycomb group protein like 2)
- SH3GL1 (SH3 domain containing GRB2 like 1, endophilin A2)
- SLC25A40 (solute carrier family 25 member 40)
- SLC4A8 (solute carrier family 4 member 8)
- SOX3 (SRY-box transcription factor 3)
- SPRYD7 (SPRY domain containing 7)
- STBD1 (starch binding domain 1)
- SULT2B1 (sulfotransferase family 2B member 1)
- SUN2 (Sad1 and UNC84 domain containing 2)
- SUPT5H (SPT5 homolog, DSIF elongation factor subunit)
- TAF13 (TATA-box binding protein associated factor 13)
- TCTN2 (tectonic family member 2)
- TIMM44 (translocase of inner mitochondrial membrane 44)
- TRPM4 (transient receptor potential cation channel subfamily M member 4)
- TUBGCP5 (tubulin gamma complex component 5)
- UNKL (unk like zinc finger)
- WDCP (WD repeat and coiled coil containing)
- XAB2 (XPA binding protein 2)
- XYLT2 (xylosyltransferase 2)
- ZC3H12A (zinc finger CCCH-type containing 12A)
- ZNF280D (zinc finger protein 280D)
- ZNF282 (zinc finger protein 282)
- ZNF324 (zinc finger protein 324)
- ZNF350 (zinc finger protein 350)
- ZNF574 (zinc finger protein 574)
- ZNF668 (zinc finger protein 668)
- ZNF778 (zinc finger protein 778)
- ZSCAN9 (zinc finger and SCAN domain containing 9)
